Organism: Mus musculus (genes given as human orthologs)
Source: Harmonizome dataset RummaGEO Gene Perturbation Signatures
Set type: gene perturbation
Association: gene-gene perturbation associations by differential expression of genes across RNA-seq samples from NCBI GEO
Measurement: gene expression by RNA-seq

Increased expression (87):
ADAMTS1, ADPGK, AIMP1, ALDH3A1, ATP1B1, C1QA, C5orf24, CACNA2D3, CALCRL, CAVIN2, CCDC9B, CCNB1, CD5, CELSR3, CEMIP, CKMT1B, COCH, COL10A1, COL18A1, CROCC2, CTNNAL1, CTPS1, DGLUCY, DLD, EFEMP1,
EREG, EXOC3, F13A1, FXYD5, GRAMD4, GREM1, GSS, HDAC6, HDGF, HOMER1, HP1BP3, HSPB1, IDO2, IL33R, IPO9, ITGA6, KCNH1, KCNN4, KLHL38, LAMC2, LRRC17, LRRN3, MFAP3L, MS4A7, MTAP,
NQO1, NRG1, NRN1, OLFM1, OSBPL3, PCGF5, PIR, PLAUR, PLK2, PLPPR3, PTGR3, RASSF3, RASSF7, RGS8, RIN1, RORC, RPUSD4, SDC4, SELP, SEMA3C, SERPINB7, SLC66A3, SYT13, TDRP, THSD7A,
TNNI3, TPM4, TRIB2, TRPA1, TSNAX-DT, TUBB4B, TXNDC12, UGDH, UTS2, VEGFD, WDR72, ZNF366

Decreased expression (42):
ACSL3 ADGRL1 ADIPOQ ANK2 APOBEC1 AVPR1A BCL2 BCL6B CCDC93 CD200 CDH10 CFH CFI CIDEC COL15A1 DENND1B DNAJC1 DRAM1 EGLN3 ENPP5 FGFR2 GPX3 H6PD HOXA11 HSD17B7
HTR1B IGF1 ITGAD KNG1 LGR5 MIMS2 OLFM2 OSTM1 PAPPA PAX3 PLXDC2 SFRP1 SLC7A2 SP7 SYNPO2 TENM4 TRPV1

Gene set: GSE203308_7_v_3_brf1_mouse
scrbd4 cell line st2 stromal cells scramble control shbrf1 osteoblast differentiation vs shbrd4 cell line st2 stromal cells brf1 knockdown osteoblast differentiation (RummaGEO, )
Study: GSE203308
Link: https://rummageo.com/term-search?q=GSE203308
